# convolamine-5876

Organism: Homo sapiens
Source: Harmonizome dataset CMAP Signatures of Differentially Expressed Genes for Small Molecules
Set type: small molecule perturbation
Association: gene-small molecule associations by differential expression of gene following small molecule perturbation
Measurement: gene expression by microarray

Increased expression (97):
ABL2 ADAM28 AGRP AK5 AKT3 APOE ARAP1 ARHGEF10 BAIAP3 BCAM C19orf73 C1QTNF1 CA11 CACNA1A CACNA1I CACTIN CCDC57 CCNJL CEACAM1 CEACAM3 CITED2 CLN8 COL1A2 CTDP1 CYLC1
DOC2A DPY19L1 DVL2 DZIP1 ELK4 EPB41L1 EXO5 FOXN2 GJA9 GNS GPLD1 GSTT4 HNF1A HOXC4 HSD17B14 IL1RAPL2 INPP4A KIR2DL1 KLRF1 KMT5A LAMA4 LIMK2 LMNA LRRK1 MAP4K1
MAP7D3 MAPT MRTFA MYF5 N4BP1 NCKIPSD NOX1 NPY4R PDZD7 PLA2G6 PLEKHF1 PRMT2IP RAD52 RAD54B RANBP1 REEP1 RGS17 SARM1 SCN10A SELL SETDB1 SETX SHMT1 SIKE1 SIRT6
SLC45A2 SLC46A3 SMAD1 SPTBN1 STAC STAM2 STARD3 SYCP2 TACSTD2 TAF1 TBC1D17 TBC1D22A TNFRSF9 TRAPPC9 TXNRD3 USP27X USP5 UTRN VPS13A WEE1 ZFP36L2 ZNF93

Decreased expression (99):
AARS1, ALS2CL, AMT, CAPN5, CCNT1, CDC45, CLDN14, CNKSR1, CRYBA2, DECR2, DEPTOR, DHX35, DNAAF11, DNAJB2, DNMT3B, EDC3, EMC6, EMSY, FAM53B, FHOD1, FOXC1, FPGS, GLDC, GLT8D2, GPRASP3,
GRAMD4, H2AC13, HOOK1, HOXA1, HOXA4, HS1BP3, IFIT2, IFNA14, IGFLR1, INF2, INTS9, IRF1, KIAA0894, KIF13B, KLHL27, LAMA5, LOC100286895, LYL1, MAP3K2, MAP6D1, MCTP1, MED15, MEIS1, METRN, MPP3,
MVP, NDE1, NPFFR1, NR1H3, NR3C2, OPLAH, PEX26, PGGT1B, PHKG2, PRR14L, PRSS2, PSMB10, PTGES2, PTGFR, RBBP5, RGP1, RNF122, RPL13P5, SCN1B, SCRN3, SEMA4D, SMAD7, SOD3, SPAG7, STAG3L4,
STARD13, SYNPO, TAGLN3, TESK2, TM6SF1, TMC7, TMEM156, TNFSF9, TPK1, TPST2, TRDMT1, TRMT2A, TRPM2, TTLL7, USP20, VCPIP1, ZBTB48, ZFHX3, ZNF230, ZNF426, ZNF442, ZNF665, ZNF668, ZNHIT2
